Nicotine addiction C0028043 human GSE11208 sample 325
Homo sapiens, Enrichr library Disease Perturbations from GEO

Study: GSE11208
Set type: genes differentially expressed in disease samples or models against controls
Resource: http://www.ncbi.nlm.nih.gov/geo/

Up-regulated or higher (103):
ACTB, ACTG1, ARPC1A, CALM2, CHGA, DCAF6, DLK1, EEF1A1, EEF1A1P9, EGR1, EIF3G, EIF4A1, FOS, GAPDH, GNG5, H3P6, HNRNPA1P10, HSP90AB1, HSPA8, ID2, LOC100510649, LSM7, MT-ATP6, MT-CO1, MT-CO2,
MT-ND2, MT-ND3, MT-ND4, NACA, NONO, NOP58, NPM1, PABPC3, PPIA, RACK1, RGS5, RPL10A, RPL11, RPL12, RPL13, RPL13A, RPL13AP6, RPL17, RPL18, RPL18AP3, RPL19, RPL23, RPL23A, RPL24, RPL27,
RPL27A, RPL3, RPL30, RPL31, RPL32, RPL34, RPL35, RPL36A, RPL37A, RPL38, RPL4, RPL41, RPL7A, RPL8, RPL9, RPLP0, RPLP0P6, RPLP1, RPLP2, RPS11, RPS12, RPS13, RPS15, RPS15A, RPS16,
RPS17, RPS18, RPS19, RPS2, RPS20, RPS21, RPS27, RPS3, RPS3A, RPS5, RPS6, RPS7, RPSA, SERF2, SETP4, SF3B6, SLC25A6, SNHG16, SNRPD2, TMEM230, TMSB10, TPT1, TUBA1A, TUBA1C, UBA52,
UBC, UQCRH, YBX1

Down-regulated or lower (497):
ACTL6A, AFG3L2, AHSA1, ALDOA, AMZ2, ANAPC11, ANP32B, AP2M1, AP2S1, APP, ARF5, ARL6IP1, ARMCX6, ARPC2, ARPC3, ARPP19, ASAP2, ATP1B1, ATP5F1B, ATP5F1E, ATP5MC3, ATP5ME, ATP5MF, ATP5MG, ATP5MJ,
ATP5MK, ATP5PB, ATP5PF, ATP5PO, ATP6V0B, ATP6V0D1, ATP6V0E2, BAG6, BANF1, BASP1, BEX1, BRD3, BRK1, BUB1B, BZW2, C11orf96, C12orf57, C14orf132, C19orf53, C1QBP, CACYBP, CAMLG, CBX1, CBX3, CCNB1,
CCND1, CCNI, CCT3, CCT7, CCT8, CD81, CDC123, CDC20, CDC25B, CDIPT, CDK4, CDK5, CDKN1B, CENPV, CEP170, CEP44, CETN3, CHCHD1, CHCHD3, CHMP5, CHN1, CHSY1, CIAO2A, CIAO2B, CKB,
CKS1B, CKS2, CLNS1A, CNBP, CNOT7, COPB1, COX4I1, COX5B, COX6B1, COX6C, COX7A2, COX7C, COX8A, COXFA4, CPSF3, CRMP1, CRNDE, CS, CSDE1, CSE1L, CTBP2, CTDNEP1, CTR9, CUTA, CXXC5,
CYC1, CYFIP1, DAD1, DAZAP1, DCTN3, DDB1, DDX21, DDX39A, DDX39B, DDX47, DHFR, DIABLO, DKK1, DNAJA1, DNMT1, DPM1, DPYSL2, DTL, DUT, DYNC1I2, DYNLT1, EIF1AX, EIF2A, EIF2AK1, EIF3A,
EIF3CL, EIF3K, EIF3M, EIF4A3, EIF4G2, ELAVL4, ELOC, ENO2, ERH, EYA1, EZH2, FABP5, FAM107B, FAM171A1, FANCL, FBL, FIS1, FOXM1, FSCN1, FTH1P5, GABARAP, GABARAPL2, GARS1, GATA2, GATA3,
GCSHP5, GEMIN6, GGCT, GMNN, GNB1, GNB2, GNG10, GPX1, GSTP1, GTF2IP1, GTF3C6, H1-0, H1-10, H2AZ1, HACD3, HADHB, HAND1, HAND2-AS1, HARS2, HDAC2, HDGF, HDHD5, HIF1A, HIKESHI, HLA-A,
HMGB1, HMGB2, HMGN1, HMGN2, HMGN3, HMMR, HNRNPA0, HNRNPA1, HNRNPA2B1, HNRNPA3, HNRNPC, HNRNPK, HNRNPR, HNRNPUL1, HOXC6, HPCAL1, HSD17B10, HSP90AA1, HSPB1, HSPD1, HTATSF1, IER5, IGFBPL1, IL17RD, ILF2,
IMPDH2, INA, IPO7, IRF2BPL, ISL1, ISOC1, ITM2B, JPT1, JTB, KARS1, KHDC4, KHDRBS1, KIAA1191, KIF20A, KIF21A, KNSTRN, KPNA2, KPNB1, KTN1, LAMTOR5, LAPTM4A, LAPTM4B, LARP1, LARS1, LBR,
LCMT1, LDHA, LGALS1, LGALS3BP, LINC00537, LMNB1, LOC728825, LSM5, LUZP6, LYPLA1, MAD2L1, MAGEA6, MAGED1, MAP1B, MARCKS, MARCKSL1, MCM2, MCM3, MCM7, MDH2, MEA1, MEIS2, MELK, MFAP2, MIEN1,
MIF, MIS12, MLF2, MMADHC, MORF4L1, MORF4L2, MRFAP1, MRPL20, MRPL3, MRPL33, MRPL53, MRPS21, MRPS23, MRPS24, MT-CO3, MTCH1, MTHFD2, MXI1, MYH10, MYL6, NAA50, NACA4P, NARS1, NAXE, NBEA,
NBPF14, NBPF15, NBPF9, NCKAP1, NDUFA1, NDUFA12, NDUFA13, NDUFAB1, NDUFB2, NDUFB5, NDUFB8, NDUFB9, NDUFC2, NDUFS3, NDUFS6, NEDD8, NGRN, NHP2, NICOL1, NIPSNAP2, NME1, NME1-NME2, NMU, NOC3L, NT5C3B,
NUCKS1, NUCLEOLIN, NUF2, NUSAP1, OAZ1, ODC1, OST4, PA2G4, PAICS, PAPSS1, PARK7, PCLAF, PCNA, PDCD10, PDZD11, PEBP1, PFAS, PFN1, PFN2, PGAM1, PHB2, PHF13, PHOX2A, PHOX2B, PIH1D1,
PIMREG, PKD1P1, PKM, PLOD3, PNMA1, POLR2B, POLR2E, POLR2G, POLR2J, POM121C, POP7, PPM1G, PPP1CA, PPP1CC, PPT1, PRC1, PRDX2, PRDX5, PRELID1, PRR11, PSMA6, PSMB3, PSMB4, PSMC1, PSMD14,
PSMD2, PSMD8, PSME2, PTBP1, PTGES3, PTP4A2, PTRHD1, PTTG1, PTTG1IP, PUM1, QARS, RAB13, RAB5IF, RACGAP1, RAD21, RAD23A, RBBP8, RBMX, RCC2, RCN2, RFLNB, RNASEK, RNPS1, RPA3, RPL22L1,
RPL29, RPS14P3, RPS23, RPS26, RRM2, RTN1, RTN4, RTRAF, RUMY4, RUVBL1, RUVBL2, RYBP, SACS, SATB1, SCHIP1, SCRN1, SEC11A, SEC31B, SEC61G, SELENOF, SELENOH, SELENOW, SF3B1, SF3B4, SF3B5,
SHC1, SHLD2, SLC25A5, SMNDC1, SMS, SNHG1, SNHG19, SNRNP200, SNRPA, SNRPB, SNRPB2, SNRPD3, SNRPF, SNRPG, SOD1, SOX11, SRP9, SRSF2, SRSF7, SSR2, SSRP1, STAG2, STARD7, STRA13, STUB1,
SURF1, TACC3, TAF7, TALDO1, TBCA, TBCB, TCF4, TFAP2B, TMA7, TMEM147, TMEM208, TMEM258, TMEM69, TMEM97, TMEM98, TMOD1, TMSB15A, TMX2, TNPO1, TOMM20, TOMM6, TOMM7, TOP2A, TOP2B, TPI1,
TPX2, TRIM28, TRIP12, TRIP13, TRMT112, TRMT5, TUBB, TUBB2A, TUBB2B, TUBB3, TUBB4B, TUFM, TWIST1, TXNDC17, TXNIP, UBA2, UBA3, UBE2C, UBE2E1, UBE2E3, UBE2S, UBQLN2, UBR7, UGDH, UHRF1,
UQCRC1, UQCRQ, USP1, USP11, VBP1, VDAC2, VDAC3, VKORC1, VPS51, WASF1, WDR3, WDR54, WDR82, XPO1, XPOT, YWHAB, YWHAG, YWHAQ, ZNF286B, ZNF292, ZNF423, ZWINT
